# Runx2 Immature Kmt2A-Rearranged Ai-10-104 GSE151821 1

Organism: Homo sapiens
Source: Enrichr library RNAseq Automatic GEO Signatures Human
Set type: genes differentially expressed between conditions of a GEO RNA-seq study

Up-regulated or higher (250):
ACRV1, AD000671.6, ANAPC10, ANKHD1, ANKHD1-EIF4EBP3, ANO6, APOL6, ARIH1, ARIH2, ARK2C, ARK2N, ASB3, ASXL2, ATAD1, ATF3, ATF4, ATF5, ATG16L2, ATXN7, AZIN1, BACE2, BACH2, BEND6, BRAF, BRD4,
BRF2, BTG1, C15orf61, CAMLG, CARS1, CCBE1, CCDC59, CCNB1IP1, CCNL1, CCR6, CCT6A3P, CDADC1, CDKN2A, CDKN2AIP, CEBPG, CEP57, CHD2, CIRSR, CNBP, COA8, COG5, CREBRF, CSNK1G1, CSNK2A2, CTDSPL2,
CTNND1, DBT, DCAF10, DCTN4, DHX40, DNAJB9, DNAJC1, DNAJC25, DNAJC3, DRAM2, DYM, EAPP, EIF2S2, EIF4A2, EIF5, EMC1, EPC1, ERP29, ERP44, FAM161B, FAM76B, FBXO32, FLI1, FOXN3, FSD2,
GARS1, GATAD2B, GDE1, GFOD3P, GKAP1, GOSR1, GPT2, HACD3, HADH, HERPUD1, HSF2, HSPA6, HYCC2, IGBP1, INSR, IPO7, IRF2BP2, JMJD1C, KANSL1, KAT7, KIAA1143, KLF7, KLHDC10, KLHL24, KLHL28,
KPNA4, LEMD2, LGR4, LRRC37B, LRRC75A, LUC7L, MAN2A2, MAP2K1, MAP3K1, MARS1, MASTL, MCMBP, MDM4, MED1, MGAT4A, MIA2, MICA, MIGA1, MIS12, MRPL30, MT-ATP6, MT-ATP8, MT-CO1, MT-CO2, MT-CO3,
MT-CYB, MT-ND1, MT-ND2, MT-ND4, MT-ND4L, MT-ND5, MT1G, MT1H, MT1X, MT2A, MTATP6P1, MTCH1, MTCO1P12, MTCO2P12, MTHFD2, MTND2P28, MTRNR2L12, MTRNR2L6, NBPF3, NCOA2, NCOA7, NDUFAF5, NFATC3, NFE2L2, NFKBIB,
OGA, OSER1, PATL1, PDRG1, PELI1, PELI2, PHGDH, PMAIP1, PNPLA8, POGZ, POLDIP3, PPM1D, PPM1E, PPP4R2, PRKAB1, PSAT1, PUM2, RAB28P5, RAB3GAP1, RAB5A, RBM18, RBM33, RBM7, RCOR3, RFX7,
RNF187, RP9, RP9P, RPL22L1, RPL32P3, RPL37, RSL24D1, RTN3, RUFY3, SAE1, SARS1, SDCBP2, SEC11A, SEL1L, SEPTIN7P2, SERINC1, SESN2, SHMT2, SIN3A, SLC1A4, SLC25A38, SLC30A1, SLC3A2, SLC7A1, SLC7A11,
SLC7A6OS, SMNDC1, SOCS7, SRD5A1, STAG3L4, STAMBP, SYT11, TAF1D, TARS1, TBC1D15, TBL1XR1, TCF12, TIFA, TMBIM6, TMEM18, TMEM59, TMEM87A, TNKS, TNPO1, TOMM20, TRAPPC2B, TRIM4, TSR2, TTBK2, UHRF2,
USP37, VAMP2, VAPB, VEGFA, VLDLR, WAC, WASF2, WDR45B, WHAMMP2, WHAMMP3, XCL1, YARS1, YIPF4, ZBTB20, ZBTB21, ZBTB44, ZC3H6, ZFAND2A, ZNF292, ZNF548, ZNF550, ZNF581, ZNF585A, ZNF788P, ZRSR2

Down-regulated or lower (250):
ABCC4 ADSL ADSS2 AGL ANAPC5 ANP32E ANXA2 AP5B1 APRT ARGLU1 ARL4C ARL4D ARMC10 ARPC1B ATIC ATP5IF1 ATP5MF ATP5PB ATP6AP1L ATP8A2 BMS1 BZW2 C11orf71 C11orf96 C11orf98
C6orf120 C6orf132 CAMKK2 CCNA2 CCNB1 CCNF CCT6A CDKN3 CHCHD7 CHLSN CIMIP2A CIRBP CKAP4 CLIC2 CLYBL COPS6 COX20 COX5B CPSF6 CTPS1 CXADR DBI DBN1 DBNL DCAF13
DCAF6 DDX3X DKC1 DLGAP5 DNAJC19 DUS1L DYRK2 EBNA1BP2 EEIG1 EGR1 EID1 EIF1AX EIF2B3 EIF4E2 EIF4G1 EMG1 EPM2AIP1 ERCC1 ETS2 FAABTP FABP5 FAM229B FBXO9 FDPS FKBP3
FSAF1 FUS FYB1 GART GCDH GCSH GDF11 GGCX GPATCH4 GPR155 GRIP2 GTF3A GTSE1 H1-2 H2BC4 H2BC5 H2BC7 H4C8 HDDC3 HGH1 HMGB3 HMGCS1 HMMR HNRNPA2B1 HNRNPA3
HNRNPAB HNRNPH1 HNRNPH3 HNRNPM HNRNPU HSD17B1 HSPE1 HYPK INSIG1 ITGB3BP JMJD4 JMJD8 JPT1 KIAA0930 KIF20A KPNA2 LBR LIAT1 LITAF LRRC28 LRTOMT LSS LYRM2 MAGED1 MAGOHB
MAT2A MEX3A MFN1 MICALL1 MIEN1 MPV17L2 MRPL51 MRPL52 MRPS16 MTCH2 MUM1 MYCBP MYT1L NAA38 NAXE NCAPG NCS1 NDUFAF3 NDUFAF8 NDUFB1 NELFE NHP2 NIFK NIP7 NME1
NOP56 NUP88 ORMDL2 PABPN1 PARVG PCDH19 PFAS PGP PHTF2 PIGM PIMREG PMPCB PNRC2 POLDIP2 POLR2F POLR2L POP5 POU4F1 PPP2R1B PPP2R3C PPP3CB PREPL PRKAR2B PRMT1 PSME3
PTTG1 PUS7L PWP1 QDPR RARS1 RBBP7 RBM12 RBM8A RBMX RBX1 RCCD1 RHOBTB3 RHOQ RMDN1 ROMO1 RP11-345J4.5 RPS27L RRM2 RRP7A RTL6 RUVBL1 SAPCD2 SBK1 SERF1B SERTAD4
SFPQ SKIC2 SKIC3 SKIC8 SLC25A11 SLIRP SNF8 SNRNP25 SORD SPRED1 SRSF1 SRSF2 SRSF5 SRSF6 SRSF7 STAT1 STX2 SUB1 SURF1 SUV39H2 TAF10 TAF9 TARDBP TIMM8B TLNRD1
TMEM101 TMEM168 TRA2B TRAPPC2L TRIM14 TSLIG3B TTF2 TUBA1A TUBA1C TUBB4B TUBB6 TXNDC17 U2SURP UBE2G2 UBE2S UQCRQ USP51 UTP11 VCF2 VPS29 WDR77 XPA YIF1A ZNF681 ZRANB2

Study: GSE151821
